glaucoma associated with systemic syndromes DOID-1686 mouse GSE26299 sample 488
Mus musculus, Enrichr library Disease Perturbations from GEO

Study: GSE26299
Set type: genes differentially expressed in disease samples or models against controls
Resource: http://www.ncbi.nlm.nih.gov/geo/

Up-regulated or higher (271):
1200016E24RIK, 2310079F09Rik, 2610012C04Rik, 2610020P09Rik, 2610028D06Rik, 2610028L16Rik, 2610312I10Rik, 2810043O03Rik, 2900011L18Rik, 2900064B18Rik, 3110005L21Rik, 4732423E21Rik, 4833423F13Rik, 4930403D09Rik, 5031426D15Rik, 5230400M03Rik, 5330406M23Rik, 5430411C19Rik, 5430416B10Rik, 5830411K21RIK, 5830427D02RIK, 5830436I19RIK, 5930405F01Rik, 6030487A22Rik, 6330525I24Rik,
6720403M19RIK, 8430408J09Rik, 9330159M07Rik, 9430011C21Rik, 9430012M22Rik, 9430047G12Rik, 9430064K01Rik, 9430081I23Rik, 9530003O04Rik, 9930031P18Rik, A130001G05Rik, A130004G11Rik, A130078K24Rik, A2m, A730073F16RIK, A930026B05Rik, Adamts8, Adamtsl1, AF067061, Agtpbp1, Ahr, AI120166, AIM1, Akr1b8, Anxa8,
Apol9b, AU015263, AU042950, AW555355, B930068K11Rik, Baiap2l1, BB114814, Bcl3, Bmp1, Bst1, Bst2, Btc, Bub1b, C130068B02Rik, C130075A20Rik, C130090I23Rik, C2, C3, C4b, C76533, C76554, C78115, C79246, C80258, C87490,
Calca, Calcb, Caprin2, Casp1, Ccl12, Ccl2, Ccl21a, Ccl7, Ccn5, Cd14, Cd69, Cdcp3, Cdkn2b, Cfi, Chchd2l2, Chrdl1, Clip4, Clrn1, Col4a5, Col4a6, Coxfa4l3, Cp, Crlf1, Crym, Csprs,
Csrnp1, Cthrc1, Ctps1, Ctxn1, Cxcl10, Cxcl13, Ahrr, Cyp26a1, D130062J21Rik, D17Ertd165e, D2Ertd282e, D2Ertd295e, D3Ertd34e, D430019H16Rik, D430030G11Rik, D4Ertd103e, D5Wsu152e, D7Ertd558e, D8Ertd317e, D9Ertd26e, Ddx43, Dio2, Dmkn, Dock10, Drc10,
DXErtd242e, Edn2, Efhc1, Efnb2, Enkur, Eppk1, Ereg, Etfbkmt, F2rl1, F630007L15Rik, Fam167a, Fas, Fgf2, Fgfbp1, Fn1, Fstl3, Gadd45b, Gbp8, Glb1l3, Gm10700, Gm19313, GM19575, GM19773, Gm20204, Gm2590,
Gm4274, Gna14, Gnb3, Gpr31b, Greb1, Has2, Hbegf, Heg1, Herc6, Hp, Hsd17b2, Hspb1, Iffo2, Ifi202b, Ifi44, Ifit1, Ifit3, Ifitm10, Igfbp2, Igfbp3, Iigp1, Il17rb, Il1b, Il6, Inava,
Insl3, Irf7, Isg15, Isg20, Klhl29, Klkb1, Lad1, Lcn2, Lep, Lin7b, Lmcd1, Lncpint, LOC548102, LOC552904, Loxl1, Lrrc2, Maff, Gckr, Mid1, Mlf1, Mmp11, Mup2, Mx1, Nme5, Myc,
Nox4, Nudt6, Nupr1, Oas1b, Oasl2, Osmr, P4ha2, Pamr1, Parp14, Pdlim3, Pdlim4, Phxr4, Pih1d2, Pkp2, Plat, Plod2, Pmaip1, Pmepa1, Pmp2, Ppl, Prelp, Prg4, Ptpn22, Ptx3, Rab26os,
Rcan1, Rdh9, Rep15, Rmst, Rnf207, Rsad2, Rsph1, Rtkn2, S100a8, S100a9, Saa3, Sbno2, Sbsn, Scn7a, Sec22c, Serpina3n, Serpinb6b, Serpine1, Slc14a1, Slc22a29, Gda, Slc44a3, Slc9b2, Sox30, Spcs3,
Sytl2, Tagln, Thbs4, Timp1, Tnc, Tnfrsf12a, Tnnt1, Tnnt2, Trib1, Trim30a, Trim30d, Trpm6, Tspan15, Tubb2a-ps2, Usp18, Vcam1, Vcan, Vdr, Vgf, Wnt9a, Znhit6

Down-regulated or lower (326):
Lancl3, Gpr50, Snca, Retnla, Nrn1, Dusp4, Nefm, Rgs13, Rtn1, Sh3bgrl2, C87487, Fbxo2, Tc2n, Tlcd4, Cpne4, Rph3a, Slc39a12, Tubb4a, Stac2, Aldoc, Rab9b, Opcml, Gap43, Defa15, Myt1l,
Hpca, Tmem130, 2310076G05Rik, Gabrg2, Nrsn1, Golga7b, Gria1, Rpp25, Glra2, 1110002E22Rik, Gsta1, D9Ertd496e, Pcdh10, Nptx1, Vsnl1, Ppp2r2c, Hmgcs2, Svopl, Cyp4b1, Lrrc75b, Tfap2d, Ccl8, Sptbn4, Elavl2, Calml4,
Nap1l2, Olfm3, Cyp3a11, E330034G19Rik, Slc45a2, Pcsk2, Trpm1, Galntl6, Trarg1, Clec4n, Tceal7, Kcnj13, Kctd16, Ndrg4, Aif1l, Gdap1, Plp1, Orm2, Aard, Gm2136, Mcpt2, Elmo1, Iqsec3, 9130024F11Rik, Cbln4,
Pcp4, Itih3, Id4, Panx2, Stk32a, Miat, Rit2, Gsta2, Gabrb2, H19, Rbpms2, Shisal1, Hmcn1, Ina, Rgs7bp, Cryba1, Tspan10, Dct, Sp7, LOC100041885, Oca2, Clxn, 5930409G06Rik, Slco1c1, Omg,
Tafa2, Cyp2e1, Syn1, Lypd6b, C030027H14Rik, Cyp4x1, B830032F12, Slc6a13, Aplp1, Tmeff1, Hs3st3a1, Nts, Mlana, Sult4a1, Elavl4, Reno1, Atp6v1g2, Ighg, Prss35, Fmo1, Tmem151b, Adcy2, Tubb3, 6720468P15Rik, Kif4,
Ciart, Kif1a, Kcnmb4, Strip2, Rab38, Gabrg1, Slc4a5, Rab15, Tmem278, Olfm1, Tmem229a, Gpr143, Lrat, Vwa5b2, Gdf10, Mlph, Mcpt4, Bend6, Lypd6, Nefh, Far2, Nrk, Scn1a, Tppp, Cdk14,
Rdh5, Igkv8-30, Tbr1, Or52z1, A730056I06Rik, Mog, Plppr1, Sncg, Ctnna2, Pou4f2, Calb2, Cldn10, Pabir2, Ifnz, Gm12669, Ptprz1, Coro2b, Xist, Csdc2, 6720407P12Rik, Pnma8a, Olfm4, Armh4, Ebf3, Htr1d,
Igkv6-23, Drc5, Defa22, Hpgd, Sh3gl3, Sowaha, C030034E14Rik, Prokr2, Lcat, Orm3, AI593442, Sybu, Cspg5, Ctxn3, Ppfia3, Syt4, Gng3, Sgsm2, Rasgrp3, Timp4, Nefl, Nsg2, Pmel, Pax3, Fam81a,
Zfp593os, Mbp, B330016D10Rik, Nat8l, Cpa3, Mobp, Barhl2, Mal2, Gjb6, Efnb3, Pcdh11x, Septin3, H2-Q2, 2600014E21Rik, Caln1, Tafa1, Gpc3, Fam13a, Dner, Tmem163, Pcdh8, Spock1, Pappa2, Ppfia2, BC030500,
Fcer1a, Egf, Satb2, A330033J07Rik, Apc, Tex26, Hs3st5, Sptssb, Fam107a, Clstn2, Etnppl, Slc17a6, Trhde, BC048546, Rbfox1, Rapgef4, Kcnc2, Rlbp1, Sgpp2, Nell1, Kcnip4, Ppp1r17, Esrp1, Bmerb1, Cd209f,
Rnf227, Cplx1, Alpi, Rgs17, 4930426D05Rik, Resp18, Cdh1, Srsf12, Slitrk1, Ermn, Cartpt, Lrrtm4, Pvalb, Krtap6-1, Ighg1, Tyr, Krtap3-2, Kif5c, Ctxnd1, Ralyl, Scn4b, Kcnd2, Cpa2, Stmn3, Kera,
Unc13c, Camk2n2, Prkcq, C030026M15Rik, Scn2a, Rundc3b, Mogat1, Bcas1, Chsy3, Fam163a, Dcaf12l1, Olig1, Tyrp1, Cmtm5, Chrna6, Tpgs2, Gng4, Ermap, Shh, Lgi1, Tagln3, Samd12, Mcoln3, Ecrg4, Chrnb3,
Pou4f1, Tox3, Ephb1, Cma1, Kif5b, Hhatl, Kif5a, Prr18, Rrh, Fgf12, Scrg1, Gnal, Ca6, LOC102640479, Cldn8, Nell2, Myo16, Kif21a, Mapk8ip2, Elovl7, Rab6b, Gjb2, Wee2, Rimkla, Spc25,
Rims1
